Organism: Homo sapiens
Source: Harmonizome dataset LINCS L1000 CMAP Signatures of Differentially Expressed Genes for Small Molecules
Set type: small molecule perturbation
Association: gene-small molecule associations by differential expression of gene following small molecule perturbation
Measurement: gene expression by L1000 assay

Increased expression (15):
IGHMBP2, IGL, EGR1, HMGCS1, IGKV3-20, RUBCNL, HSPH1, DNAJB1, HSPD1, BAG3, 1060P11.3, HSP90B1, CXCL13, IGLJ3, HSPA8

Decreased expression (21):
- AOX1 (aldehyde oxidase 1)
- BNIP3L (BCL2 interacting protein 3 like)
- CA2 (carbonic anhydrase 2)
- CARHSP1 (calcium regulated heat stable protein 1)
- DKK1 (dickkopf Wnt signaling pathway inhibitor 1)
- DUSP6 (dual specificity phosphatase 6)
- ENPP1 (ectonucleotide pyrophosphatase/phosphodiesterase 1)
- EPS8 (EGFR pathway substrate 8, signaling adaptor)
- GATM (glycine amidinotransferase)
- GPX1 (glutathione peroxidase 1)
- ID1 (inhibitor of DNA binding 1)
- JADE2 (jade family PHD finger 2)
- LMO2 (LIM domain only 2)
- PDZK1 (PDZ domain containing 1)
- PODXL (podocalyxin like)
- RHOBTB3 (Rho related BTB domain containing 3)
- SMAD3 (SMAD family member 3)
- SOX4 (SRY-box transcription factor 4)
- TFF1 (trefoil factor 1)
- TSPAN8 (tetraspanin 8)
- VCAN (versican)

Gene list: BRD-K79404599_HY-10342_HCC515_6.0_h_10.0_um
